Organism: Mus musculus
Source: KEA3, kinase perturbations GEO library
Content: genes that change after a single kinase is perturbed (GEO study)

Genes (251):
Erg28, 2700049A03Rik, Pclaf, 4930524J08Rik, Coxfa4l3, Aacs, Abcb1b, Abhd1, Adamts2, Adamtsl4, Adck5, Adh7, Adi1, Adora2b, Aebp1, Ahcy, Ap1b1, Aph1b, Aqp5, Arc, Arhgef3, Arl6ip5, Arsj, Arv1, Fndc10,
Bcl6, Bscl2, C1qtnf12, Camk2n2, Camta2, Ca12, Ca13, Castor1, Cavin4, Cbr3, Ccdc124, Ccdc80, Ccn5, Cct6a, Cd34, Cd59a, Cdc42ep2, Cdc50a, Cep104, Cercam, Ckb, Clip4, Clmp, Coa3, Colgalt1,
Cops4, Cptp, Crabp1, Crlf1, Csrp2, Cthrc1, Ctsc, Cxcl1, Cyb5b, Cyp1b1, Dap, Dapk2, Ddx3y, Dlk1, Dpagt1, Dram1, Dtwd1, Egr2, Eif2b1, Eif2s3y, Emb, Emilin1, Emilin2, Emp3, Eno1,
Enoph1, Enpp1, Epb41l1, Erdr1x, Esm1, Exosc4, Fam110c, Fam20a, Fam216a, Fcgrt, Fgf7, Fkbp11, Fntb, Fos, Foxd1, Foxq1, Galk1, Galnt10, Gas7, Gdnf, Gjb2, Gjb3, Gltp, Gnb2, Gpr176,
Gprc5a, Gpx7, Gtf2h4, Haus1, Hey1, Hmgcl, Hoxa5, Hoxa7, Hoxc10, Hoxc6, Hoxc9, Htra1, Igfbp5, Il13ra1, Il17rc, Il1rl1, Ints1, Irx3, Isy1, Klhdc4, Klra20, Klra4, Kntc1, Lgals3, Lhfpl2,
Lrba, Lrrc15, Lrrc17, Lrrc8d, Mak16, Man2b1, Mast3, Mdh2, Me1, Medag, Meis2, Mmp2, Mmp23, Mns1, Mogs, Mrgprf, Mrps17, Mrps24, Mt2, Naa10, Nfatc4, Nipal1, Nt5e, Nudt9, Nup205,
Osr1, P4ha2, P4hb, Pals2, Pbk, Pcolce, Pdf, Pdgfra, Pdlim4, Pds5b, Phf19, Pitx1, Pkd2, Plpp3, FUT10, Polrmt, Pop5, Prdx2, Prdx3, Prl2c2, Prl2c3, Prl2c4, Pros1, Prpsap1, Prr7,
Psmd8, Ptgis, Ptgr3, Pttg1ip, Ptx3, Rab15, Rab32, Raet1b, Rbbp9, Rbp1, Retsat, Rhou, Rnf166, Rpl39l, Rplp0, Sav1, Scoc, Sdk1, Setd6, Sgcb, Sgk1, Sgpp1, Shox2, Shroom1, Sim2,
Slc48a1, Slc75a1, Slc8b1, Slco4a1, Snca, Snhg18, Snx6, Socs3, Sox2, Sox21, Sox9, Sparc, Stimate, Stmn2, Stx18, Sugp2, Sumf2, Tbx4, Tcf19, Tfap2a, Tgfb1, Thbs2, Timp1, Tle5, Tlr2,
Tmbim6, Tmem223, Tmem70, Tnfaip2, Tnfrsf11b, Ttc27, Tubg1, Ube3d, Uchl1, Ufsp2, Ulk1, Ulk2, Uqcrc1, Uso1, Vasn, Vps18, Vps35, Wasf1, Wdr46, Wdr83os, Wnt10a, Xtbd1, Zdhhc4, Noazfp, Zfp36l1,
Zng1

Set: ULK1 KNOCKOUT MOUSE GSE60778 SAMPLE 1965
